Organism: Homo sapiens
Source: Enrichr library LINCS L1000 Chem Pert
Set type: genes differentially expressed after treatment with a drug or compound
Resource: https://clue.io/

Up-regulated or higher (92):
ADAMTS7, ADCY2, ADH5, AMDHD2, APBA1, APPBP2, ARHGAP33, ARHGAP35, ARIH1, ARL6IP1, ATF4, ATP2B3, ATP6V0E2, ATP6V1E1, B3GNT1, BAG4, BCL2, BCLAF1, BHLHE40, C1orf35, C6orf62, CACNA1I, CACNG4, CACNG5, CALU,
CARMIL1, CASKIN2, CCL25, CCNC, CCR9, CD44, CDHR1, CENPI, CEP104, CLDN15, CLDN7, COL2A1, COPZ2, COQ8B, CRB1, CRBN, CYP3A7, DCLK1, DDX19A, DGCR11, DICER1, DMWD, DPYSL3, EN1, EPOR,
FAIM, FAM149B1, FAM153A, FBXL12, FGA, FZD1, GABRB3, GALNT2, GARRE1, GLP2R, GOLGA2, GPR22, HADHA, HEMK1, HNF4G, HNRNPDL, HOMER2, HOPX, HSP90B1, JPT2, KLHL21, LAP3, MBNL1, MELK, NABP1,
NRG1, OXA1L, PAN2, PRKAR1B, PTK2B, PWP1, RAB3GAP1, RACK1, RITA1, SH3BP5, SIRT3, SPAG7, SYNGR3, USP14, UTP14A, ZC3H7B, ZNF586

Down-regulated or lower (45):
ALDH9A1 ALPL APMAP ARMH3 ASGR1 CDC14B CEND1 COLGALT2 COMMD8 COPB2 COPS7B COX7C DDB2 DSP ETF1 EZR FUBP1 GAL HLA-DRA IDH3G IFFO1 IGHM IL6ST IMPG2 ITCH
KCNK15 KIAA0509 KIF22 LOC100508797 NPAS2 NQO2 NTRK2 PLXNA1 PRX RAP1GDS1 RIOX1 SIKE1 SLC29A1 SPINK2 SRC TALDO1 TANC2 TMEM230 TUBB6 WASHC3

Gene set: CPC013 MCF7 6H-st4029573-10.0
